Organism: Homo sapiens
Source: Enrichr library Proteomics Drug Atlas 2023
Set type: proteins whose abundance changes after treatment with a compound
Resource: https://www.nature.com/articles/s41587-022-01539-0

Up-regulated or higher (146):
ECI1, SLC25A39, LYPLA1, PLAU, BABAM1, ARL4A, VPS37A, ITFG1, EIF3K, ZNF707, CKM, PABPN1, ANTKMT, MIS12, FEM1C, UXT, NIBAN1, ANKRD13A, MYH15, ARL2BP, C5, PLEKHG5, STYX, SGSH, TYMP,
HAUS1, AZGP1, TICAM1, RABEP1, TREX1, CLPP, CABLES2, FAT4, HBA1, HAUS4, KLHL22, ADGRF1, RAB3IP, ZNF768, RNF185, SELENOF, HMCN1, NQO2, COMMD9, NEIL1, EHF, COMMD3, ZNF446, LAMC2, MFSD8,
PUSL1, DOP1A, MARK4, TXNL4B, TRAPPC2, C7, SEPHS1, HLA-C, NFKBIA, ALDH1A1, HS3ST1, HAUS7, ZDHHC6, PIP, HDAC8, CACUL1, TCP11L1, SBSN, BCL2L13, NOMO1, PARD6G, KLHL20, COPS8, TTC38, PLAUR,
SLC39A8, BORCS5, SLC7A2, TNIP2, GZF1, FRMPD3, B4GALT2, GDF15, USP1, THSD4, UBE2N, ALDH1A3, PLIN2, PUDP, PSMG4, ACY1, ATP6V0D1, MTX3, MTX2, CYP27B1, DUSP7, PDCD2L, IQCB1, TLL2, WIPI1,
NUTF2, LIPT1, PGLS, APOBEC3D, CSNK1G2, COPS4, DCAF6, CDC37L1, GSTM5, DIP2C, CRELD1, B4GALT4, IRX4, HMGCS1, TBC1D20, PPARGC1B, EPS15, BBS10, VGF, CYP24A1, TSKU, SERBP1, COMMD8, PGPEP1, TMUB1,
COPE, ARMC7, AMOT, LSM10, HINT3, ZG16B, TRAPPC3, COPZ1, MIF4GD, ANKRD26, TNFRSF12A, NAXE, SIRT3, NKD2, TRAK2, SLC71A2, MOCS2, COMMD5, ABHD11, SUMF2, CYTH1

Down-regulated or lower (139):
MT2A, H1-5, RPL37, ZNF205, NRBF2, F11R, MT1F, CD9, FAU, ARPP19, SLC2A13, FYRD1, RAD51AP1, TWSG1, SECISBP2L, PDXK, CCDC14, GATA6, ABCA12, UBN1, FUBP1, PPP1R2, FABP5, COA5, LTBR,
ZNF318, COX19, RPIA, NUDT12, CKS2, PROSER3, RPS27A, RNF126, SF3B4, DRC9, H1-2, TMEM9, TPM4, DKK1, POP4, MRPL34, CD2BP2, ADAMTS7, POLR3K, CNBP, ELOF1, RPL22, CELSR1, TSSC4, SF1,
CHURC1, SLC44A2, ZCCHC17, ZNF689, FZD7, NECTIN3, PPP1R11, UTP23, FKBP1A, ACVR2A, ING1, RPL29, NUP43, TMEM64, OSTM1, NDUFS6, TECPR1, STMN2, MARVELD3, IGFBP2, PXMP4, FMNL3, CD40, CRELD2, RPL36AL,
SYPL1, CD63, MCRIP1, PPFIBP1, PRKCB, ZNF335, ZXDC, RP9, TBCA, TOR1AIP2, BAG3, DPF2, JPT2, ZNF320, EPB41L5, REXO4, CKS1B, PTPRD, NKAPD1, AGAP1, RPL36A, COA4, B4GALT7, PEBP1, LYAR,
PLPP3, LLPH, PSRC1, SPTA1, SRSF9, CCAR2, PTTG1IP, PYGO2, MDK, ATXN7L1, ENO1, PRICKLE3, TRIAP1, DNLZ, CNPY2, DERPC, FN1, FAM117B, PCLAF, MYNN, PPIE, RNF168, SNIP1, TTLL4, SDHAF4,
CCDC170, SRSF11, CMC4, SNRPC, ATP5IF1, ACYP1, RUBCN, MAX, HCFC2, OTX1, CD55, METAP2, MT1E, H1-0

Set: ML-323
